NME2 INDUCTION HUMAN GSE40194 CREEDSID GENE 2959 DOWN
Homo sapiens, ChEA3 benchmark signatures

Content: genes that go down after a single transcription factor is knocked out, knocked down or overexpressed (GEO study)

Genes (305):
ACLY, ACTB, ACTG1, ACTN4, ACTR2, ACTR3, ADGRG6, AHCY, AHCYL1, AIDA, AIRE, AKR1B10, AKR1B15, AKR1C4, AKR1D1, ALDH1A1, ALDH3A1, ALKBH5, ANP32B, ANXA2, ANXA2P1, ANXA2P2, AP2S1, ARL6IP5, ARL8B,
ARPC5, ASAP1, ATIC, ATP2A2, ATP5F1A, ATP5F1B, ATP6AP2, ATP6V1D, BANF1, BASP1, BCL2L1, BCYRN1, BTF3, BTG1, CALM2, CAPZA2, CCND1, CCND3, CCNI, CCT6A, CD81, CDK2AP1, CDK4, CFAP74, CFL1,
CHD9, CIB1, CLPTM1, CMC2, CNIH4, COPB1, COX6B1, COXFA4, CPSF3, CRYZ, CSE1L, CYB5B, DARS1, DCBLD2, DDX21, DHRS7, DHX15, DKC1, DMC1, DNAJA1, DNAJA2, DSTN, DUSP12, EEF1A1, EEF1G,
EHBP1, EIF2AK2, EIF3A, EIF3E, EIF3L, EIF3M, EIF4A1, EIF4A2, EIF4A3, EIF4G2, EPDR1, EPN1, ERF, ERLEC1, F2R, FARSB, FKBP1A, FKTN, G6PD, GABPB2, GCLM, GDI2, GHITM, GJA1, GJC1,
GLUD1, GRINA, GSPT1, GSTP1, GTPBP4, H2AZ1, H3-3A, HIBADH, HMGA1, HMOX1, HNRNPA1P33, HNRNPD, HPRT1, HSD17B12, HSP90AA1, HSP90AB1, HSPA8, HSPB1, HSPD1, HSPH1, IFI6, IGFBP4, IGFBP7, IL10, IL18,
ILF2, IRF2BPL, ITGAV, ITGB1, ITIH5, ITPK1-AS1, JTB, JUND, KPNA2, KPNB1, KRT81, LAIR1, LAMA5, LDHB, LILRB1, LILRB3, LIMCH1, LRRC37BP1, LRRC74BNL, LRRFIP1, LSM1, LTA4H, MCM8, MDH1, MDH2,
METAP2, MKRN1, MLLT11, MORF4L1, MORF4L2, MRPL19, MRPS35, MSH6, MTDH, MTPN, MYO10, NAP1L1, NCOA4, NDUFA1, NDUFS5, NDUFV2, NETO2, NFE2L2, NLRP8, NME1-NME2, NOL11, NQO1, OCIAD1, ORC6, PALLD,
PAPOLA, PARP1, PCBP1, PDE4C, PERP, PFN1, PGAM1, PGRMC1, PKM, PLOD2, PLS3, POLR2A, POMP, PON2, POTEF, PPP1CC, PPP1R15A, PPP2CA, PPP6C, PPT1, PRDX3, PRDX6, PRKAR1A, PRR13, PSMC1,
PSMD14, PTBP3, PTGES3, PTGS2, RAB10, RAB5C, RANBP1, RARS1, REXO2, RHOA, RN7SL1, ROCK2, RPL12, RPL13AP3, RPL13AP5, RPL15, RPL30, RPL37A, RPL41, RPL6, RPLP0, RPS10, RPS17, RPS2, RPS24,
RPS28, RPS3A, RPS5, RRM1, RRP7BP, SARAF, SEMA3C, SEPTIN2, SEPTIN9, SERPINE2, SET, SLC16A3, SLC25A5, SLC38A2, SLC7A5, SLC7A5P2, SNAR-A1, SNHG5, SNRPD2, SNX3, SOD1, SRP9, SRSF1, STAMBPL1, STAT1,
STIP1, STRAP, SUMO2, SUZ12, TCAF1, TCP1, TECR, TGFBI, TKT, TM4SF1, TMBIM6, TMED2, TMEM158, TMEM17, TMEM59, TMSB4X, TNS3, TOP2A, TPT1, TRAM1, TRIAP1, TSPAN3, TUBA1A, TUBA1B, TUBA1C,
TUBA4A, TUBB, TXNRD1, TYMS, UBB, UBE2M, UCHL1, UGDH, UQCRBP1, UQCRFS1, UQCRHL, USB1, VCL, VDAC1, VIM, XPNPEP3, XPO1, YBX3, YWHAE, YWHAQ, ZDHHC8, ZFAND5, ZFP36L1, ZNF14, ZNF207,
ZNF430, ZNF486, ZNF549, ZNF674, ZNF69
